Organism: Homo sapiens
Source: Harmonizome dataset CMAP Signatures of Differentially Expressed Genes for Small Molecules
Set type: small molecule perturbation
Association: gene-small molecule associations by differential expression of gene following small molecule perturbation
Measurement: gene expression by microarray

Increased expression (99):
- A4GALT (alpha 1,4-galactosyltransferase (P1PK blood group))
- ABTB2 (ankyrin repeat and BTB domain containing 2)
- ADORA3 (adenosine A3 receptor)
- AKT2 (AKT serine/threonine kinase 2)
- ALDH3A1 (aldehyde dehydrogenase 3 family member A1)
- AMACR (alpha-methylacyl-CoA racemase)
- AREG (amphiregulin)
- ARL4C (ARF like GTPase 4C)
- BTC (betacellulin)
- CACNB3 (calcium voltage-gated channel auxiliary subunit beta 3)
- CCL22 (C-C motif chemokine ligand 22)
- CCL27 (C-C motif chemokine ligand 27)
- CD2 (CD2 molecule)
- CFAP410 (cilia and flagella associated protein 410)
- CFAP45 (cilia and flagella associated protein 45)
- CLIP4 (CAP-Gly domain containing linker protein family member 4)
- CREM (cAMP responsive element modulator)
- CRISPLD2 (cysteine rich secretory protein LCCL domain containing 2)
- CTSF (cathepsin F)
- DLG4 (discs large MAGUK scaffold protein 4)
- DMP1 (dentin matrix acidic phosphoprotein 1)
- DMRT1 (doublesex and mab-3 related transcription factor 1)
- DNAH17 (dynein axonemal heavy chain 17)
- DNMT3A (DNA methyltransferase 3 alpha)
- DRC4 (dynein regulatory complex subunit 4)
- DSCR4 (Down syndrome critical region 4)
- DUSP1 (dual specificity phosphatase 1)
- DUSP4 (dual specificity phosphatase 4)
- EPM2A (EPM2A glucan phosphatase, laforin)
- F12 (coagulation factor XII)
- FBXO40 (F-box protein 40)
- FGF23 (fibroblast growth factor 23)
- FKBP5 (FKBP prolyl isomerase 5)
- FPR1 (formyl peptide receptor 1)
- FSCN3 (fascin actin-bundling protein 3)
- GMPR (guanosine monophosphate reductase)
- GRIK5 (glutamate ionotropic receptor kainate type subunit 5)
- HDAC7 (histone deacetylase 7)
- HEXIM1 (HEXIM P-TEFb complex subunit 1)
- IFITM1 (interferon induced transmembrane protein 1)
- IGHMBP2 (immunoglobulin mu DNA binding protein 2)
- IL1R1 (interleukin 1 receptor type 1)
- IL1R2 (interleukin 1 receptor type 2)
- IL7R (interleukin 7 receptor)
- KRT8 (keratin 8)
- LAMB3 (laminin subunit beta 3)
- LMF1 (lipase maturation factor 1)
- LOC100287590
- LOC257152
- LTBP1 (latent transforming growth factor beta binding protein 1)
- MCTP2 (multiple C2 and transmembrane domain containing 2)
- MED22 (mediator complex subunit 22)
- MSX2 (msh homeobox 2)
- MTHFR (methylenetetrahydrofolate reductase)
- MXD4 (MAX dimerization protein 4)
- MYL10 (myosin light chain 10)
- NPHS2 (NPHS2 stomatin family member, podocin)
- NR4A2 (nuclear receptor subfamily 4 group A member 2)
- NR4A3 (nuclear receptor subfamily 4 group A member 3)
- NTF3 (neurotrophin 3)
- PBX2 (PBX homeobox 2)
- PCDH8 (protocadherin 8)
- PER1 (period circadian regulator 1)
- PID1 (phosphotyrosine interaction domain containing 1)
- PLAAT2 (phospholipase A and acyltransferase 2)
- PLEKHG6 (pleckstrin homology and RhoGEF domain containing G6)
- POLR2A (RNA polymerase II subunit A)
- PTGER3 (prostaglandin E receptor 3)
- PTGES (prostaglandin E synthase)
- PVR (PVR cell adhesion molecule)
- RAB6B (RAB6B, member RAS oncogene family)
- RASGRP2 (RAS guanyl releasing protein 2)
- RELN (reelin)
- RTEL1 (regulator of telomere elongation helicase 1)
- RUNX1 (RUNX family transcription factor 1)
- SDC2 (syndecan 2)
- SEMA4G (semaphorin 4G)
- SH3GL3 (SH3 domain containing GRB2 like 3, endophilin A3)
- SIT1 (signaling threshold regulating transmembrane adaptor 1)
- SLC11A1 (solute carrier family 11 member 1)
- SLC16A10 (solute carrier family 16 member 10)
- SLC7A9 (solute carrier family 7 member 9)
- SMARCA2 (SWI/SNF related BAF chromatin remodeling complex subunit ATPase 2)
- SPAG8 (sperm associated antigen 8)
- SPTLC2 (serine palmitoyltransferase long chain base subunit 2)
- ST14 (ST14 transmembrane serine protease matriptase)
- SYT2 (synaptotagmin 2)
- SYTL2 (synaptotagmin like 2)
- TEAD3 (TEA domain transcription factor 3)
- THBS1 (thrombospondin 1)
- TK2 (thymidine kinase 2)
- TLR6 (toll like receptor 6)
- TNK2 (tyrosine kinase non receptor 2)
- TNP2 (transition protein 2)
- TNS2 (tensin 2)
- TSC22D3 (TSC22 domain family member 3)
- VSIG4 (V-set and immunoglobulin domain containing 4)
- WDR59 (WD repeat domain 59)
- ZNF415 (zinc finger protein 415)

Decreased expression (99):
- ABCA7 (ATP binding cassette subfamily A member 7)
- ABCC2 (ATP binding cassette subfamily C member 2)
- APOBEC3C (apolipoprotein B mRNA editing enzyme catalytic subunit 3C)
- ARMC7 (armadillo repeat containing 7)
- B4GALT2 (beta-1,4-galactosyltransferase 2)
- BEND5 (BEN domain containing 5)
- BIK (BCL2 interacting killer)
- BRAF (B-Raf proto-oncogene, serine/threonine kinase)
- CCL2 (C-C motif chemokine ligand 2)
- CD320 (CD320 molecule)
- CENPT (centromere protein T)
- CFAP69 (cilia and flagella associated protein 69)
- CHAC1 (ChaC glutathione specific gamma-glutamylcyclotransferase 1)
- CHRNB1 (cholinergic receptor nicotinic beta 1 subunit)
- CIDEC (cell death inducing DFFA like effector c)
- CLDN15 (claudin 15)
- COLQ (collagen like tail subunit of asymmetric acetylcholinesterase)
- CRELD1 (CRELD disulfide isomerase 1)
- CROT (carnitine O-octanoyltransferase)
- CRYL1 (crystallin lambda 1)
- CTIF (cap binding complex dependent translation initiation factor)
- DGCR11 (DiGeorge syndrome critical region gene 11)
- DNM3 (dynamin 3)
- DUSP8 (dual specificity phosphatase 8)
- DVL1 (dishevelled segment polarity protein 1)
- FAM135A (family with sequence similarity 135 member A)
- FCGR1A (Fc gamma receptor Ia)
- FOXO4 (forkhead box O4)
- GABRA4 (gamma-aminobutyric acid type A receptor subunit alpha4)
- GPR132 (G protein-coupled receptor 132)
- H2AC14 (H2A clustered histone 14)
- HAMP (hepcidin antimicrobial peptide)
- HIVEP3 (HIVEP zinc finger 3)
- HMCES (5-hydroxymethylcytosine binding, ES cell specific)
- IGF2BP2 (insulin like growth factor 2 mRNA binding protein 2)
- IGLV1-44 (immunoglobulin lambda variable 1-44)
- INO80D (INO80 complex subunit D)
- IRX5 (iroquois homeobox 5)
- KCNMB1 (potassium calcium-activated channel subfamily M regulatory beta subunit 1)
- KCNS1 (potassium voltage-gated channel modifier subfamily S member 1)
- KIAA0753 (KIAA0753)
- KLF3 (KLF transcription factor 3)
- KLK5 (kallikrein related peptidase 5)
- L2HGDH (L-2-hydroxyglutarate dehydrogenase)
- LILRA6 (leukocyte immunoglobulin like receptor A6)
- LINC00260 (long independently transcribed non-coding RNA 260)
- LOC390998
- LRP3 (LDL receptor related protein 3)
- LTC4S (leukotriene C4 synthase)
- MANSC1 (MANSC domain containing 1)
- MED31 (mediator complex subunit 31)
- METTL2B (methyltransferase 2B, tRNA N3-cytidine)
- MINAR1 (membrane integral NOTCH2 associated receptor 1)
- MSRA (methionine sulfoxide reductase A)
- NIPAL2 (NIPA like domain containing 2)
- NOC2L (NOC2 like nucleolar associated transcriptional repressor)
- NPDC1 (neural proliferation, differentiation and control 1)
- OR7E156P (olfactory receptor family 7 subfamily E member 156 pseudogene)
- PDGFD (platelet derived growth factor D)
- PLA2G2A (phospholipase A2 group IIA)
- PLCB3 (phospholipase C beta 3)
- PLPPR1 (phospholipid phosphatase related 1)
- PMFBP1 (polyamine modulated factor 1 binding protein 1)
- POLR3D (RNA polymerase III subunit D)
- POMGNT1 (protein O-linked mannose N-acetylglucosaminyltransferase 1 (beta 1,2-))
- QSER1 (glutamine and serine rich 1)
- RHBDF1 (rhomboid 5 homolog 1)
- RNF122 (ring finger protein 122)
- RTL8A (retrotransposon Gag like 8A)
- SH2B2 (SH2B adaptor protein 2)
- SIL1 (SIL1 nucleotide exchange factor)
- SIRAL2 (SIR2 antiphage like 2)
- SLC12A8 (solute carrier family 12 member 8)
- SLC8B1 (solute carrier family 8 member B1)
- SLPI (secretory leukocyte peptidase inhibitor)
- SP140 (SP140 nuclear body protein)
- SPHK1 (sphingosine kinase 1)
- SPON2 (spondin 2)
- STBD1 (starch binding domain 1)
- STK25 (serine/threonine kinase 25)
- STX11 (syntaxin 11)
- TACO1 (translational activator of cytochrome c oxidase I)
- TEDC2 (tubulin epsilon and delta complex 2)
- TEX264 (testis expressed 264, ER-phagy receptor)
- THEM6 (thioesterase superfamily member 6)
- TMEM212 (transmembrane protein 212)
- TNFRSF13B (TNF receptor superfamily member 13B)
- TPM3 (tropomyosin 3)
- TRMU (tRNA mitochondrial 2-thiouridylase)
- TSC22D4 (TSC22 domain family member 4)
- TUFT1 (tuftelin 1)
- UNC13B (unc-13 homolog B)
- USP32 (ubiquitin specific peptidase 32)
- ZMYM3 (zinc finger MYM-type containing 3)
- ZNF280B (zinc finger protein 280B)
- ZNF41 (zinc finger protein 41)
- ZNF667 (zinc finger protein 667)
- ZNF862 (zinc finger protein 862)
- ZNHIT2 (zinc finger HIT-type containing 2)

Set: rolipram-3072
